Gene set: Genes Up-Regulated In Influence Of Hsp90 Inhibitor On Expression In WT Mice GSE29681
Species: Homo sapiens
Database: Enrichr library HDSigDB Human 2021
Study: GSE29681
Set type: gene signatures collected for Huntington's disease research
Resource: https://www.hdinhd.org/

Genes (1534):
AAGAB, ABCC1, ABCC5, ABLIM1, ABLIM2, ACSL1, ACTN1, ACTR1B, ACVR1C, ADAMTS4, ADAMTSL4, ADAT3, ADGRA2, ADGRD1, AFAP1L2, AFF4, AGO2, AHSA1, AHSA2P, AIG1, AJUBA, AKAP13, AKAP9, AKR1C1, AKR1C2,
AKR1C3, AKR1C4, ALCAM, ALDH18A1, ALDH7A1, ALG11, ALPL, AMN1, AMOTL2, ANGPT2, ANK2, ANK3, ANKFY1, ANKRD28, ANKRD6, ANKS1B, ANXA6, AP3B1, APBA3, APH1B, API5, APLP1, APLP2, ARC, ARF4,
ARFGEF1, ARHGAP12, ARHGAP19, ARHGAP20, ARHGAP23, ARHGAP32, ARHGAP5, ARHGDIB, ARHGEF12, ARHGEF2, ARHGEF26, ARHGEF7, ARHGEF9, ARIH1, ARL14EP, ARMC8, ARMCX1, ARMCX3, ARMCX5, ARMCX5-GPRASP2, ARRDC4, ASAH2, ASAP1, ASCC3, ASH1L,
ASPA, ASPN, ASS1, ATAD2, ATF2, ATF3, ATF4, ATF5, ATF6, ATF7IP, ATG12, ATIC, ATP2C1, ATP8A1, ATP8B1, ATP8B2, ATR, ATRX, ATXN1, ATXN2, ATXN2L, AUTS2, AZI2, BAG2, BAG3,
BAIAP2, BAZ1B, BAZ2B, BBS4, BBX, BCAR3, BCL11B, BCL7B, BCLAF1, BFAR, BFSP2, BIRC6, BIRC8, BMP2K, BMPR1A, BOD1L1, BPGM, BRAF, BRD4, BRD8, BRDT, BRWD1, BSG, BSN, BTG3,
BTRC, BUB3, C1D, C2CD2L, C2CD5, CA12, CA2, CABIN1, CACNA1C, CACNB1, CACNG3, CACYBP, CALD1, CALHM6, CAMK4, CAMKMT, CAMSAP2, CAP1, CAP2, CARS1, CARS2, CASK, CASP2, CAVIN3, CBFA2T3,
CBX6, CCAR1, CCDC110, CCDC117, CCDC167, CCDC91, CCL21, CCL27, CCN1, CCNC, CCNI, CCP110, CCR6, CCT2, CCT3, CCT4, CCT5, CCT6A, CCT7, CCT8, CD2AP, CD4, CD72, CDADC1, CDC23,
CDC42BPA, CDC42EP4, CDC73, CDH20, CDK12, CDK17, CDK20, CDKN1B, CDKN2A, CDKN2B, CDR2, CDYL2, CEBPZ, CELA1, CELF2, CELF3, CELF5, CENPK, CENPP, CEP120, CEP57, CEP70, CEP83, CEP89, CEP97,
CEPT1, CERCAM, CFLAR, CHAC1, CHAMP1, CHASERR, CHD2, CHD8, CHIC2, CHN2, CHORDC1, CHTOP, CHURC1, CILK1, CINP, CLASP1, CLEC14A, CLEC2D, CLK4, CLMN, CLOCK, CLPTM1, CLSPN, CLU, CLVS1,
CNBP, CNNM1, CNPY4, CNR1, CNTN2, COBL, COBLL1, COG6, COLGALT1, COMMD10, COPS2, CPD, CPEB1, CPOX, CPPED1, CPSF6, CRCP, CREB1, CREB5, CREBBP, CREBZF, CREM, CRK, CRTC1, CRYAB,
CSF1R, CSF2RA, CSF3R, CSMD1, CSMD3, CSPP1, CSRNP3, CSTF1, CTDNEP1, CTNNA3, CTNND1, CTR9, CTSB, CUL2, CUL3, CUL5, CWC15, CWC22, CWF19L2, CXADR, CXCL11, CYBC1, CYP2S1, CYRIA, CYS1,
DAZAP1, DCAF17, DCBLD2, DCC, DCLK1, DCLK3, DCPH1, DCTN4, DDHD2, DDI2, DDIAS, DDIT3, DDX3X, DDX3Y, DDX59, DEDD2, DENND5B, DERL1, DGKB, DGKH, DGKI, DHX36, DIMT1, DIO2, DKK3,
DLG2, DLGAP2, DLGAP4, DMD, DNAH7, DNAJA1, DNAJA4, DNAJB1, DNAJB12, DNAJB2, DNAJB4, DNAJC1, DNAJC13, DNAJC27, DNAJC5, DNAL1, DNM1L, DNM2, DNM3, DOCK10, DOCK3, DOCK4, DOCK7, DPH7, DPYSL2,
DSCC1, DST, DTNA, DTWD2, DUSP16, DUSP3, DUSP8, DVL2, DZIP3, E2F3, EAF1, EARS2, EBF1, ECPAS, EDN1, EDNRB, EDRF1, EFCAB14, EFNB3, EHBP1L1, EIF2S1, EIF2S2, EIF3A, EIF3C, EIF3CL,
EIF4E, EIF4G1, EIF5, ELAPOR1, ELK3, ELMO1, ELMOD1, ELOVL5, EML5, EMP2, ENG, ENPP1, ENPP4, ENPP6, ENY2, EP400, EPB41L1, EPB41L3, EPHA4, EPN2, EPRS1, EPS15, ERCC6L2, ERG, ERMN,
ERO1A, ESD, ESYT2, ETNK1, ETV5, EVI2A, EXOSC10, EXOSC2, EXTL1, EYA1, FAM120B, FAM135A, FAM13B, FAM13C, FAM168A, FAM193A, FAM219A, FAM76A, FAM90A1, FAM90A10, FAM90A12, FAM90A13, FAM90A14, FAM90A15, FAM90A16,
FAM90A17, FAM90A18, FAM90A19, FAM90A20, FAM90A22, FAM90A23, FAM90A24, FAM90A26, FAM90A27P, FAM90A2P, FAM90A5, FAM90A7, FAM90A8, FAM90A9, FASTKD4, FBXL12, FBXO11, FBXO32, FBXW2, FCGR1A, FCGR1BP, FGF13, FGFBP1, FGFR1, FGFR1OP2,
FGFR2, FILIP1L, FJX1, FKBP4, FLNB, FLT1, FMN2, FNBP1, FNBP1L, FNDC3A, FNDC3B, FOXG1, FOXP1, FOXP2, FOXQ1, FRMD4B, FST, FUBP1, FXR1, FYN, FYRD1, FZD5, G0S2, GAB1, GABPB2,
GABRB3, GADD45A, GADD45B, GADD45G, GALNT1, GALNT13, GAS1, GAS5, GAS7, GAST, GATAD2B, GBF1, GBP4, GBP7, GCA, GCC2, GCLC, GCNT2, GDAP1, GEM, GIGYF2, GJB1, GJB2, GJC3, GK5,
GMEB1, GNA12, GNAL, GNAS, GNB5, GNG11, GNG5, GNG5B, GNL2, GOLGA1, GOLM2, GORAB, GPALPP1, GPATCH8, GPBP1, GPHN, GPR137B, GPR183, GPR37, GPRASP1, GPRASP2, GPRC5B, GPRIN3, GPS2, GRAMD2B,
GRB10, GRIA4, GRIK2, GRIN2A, GRIPAP1, GTF2F2, GTF2H2, GTF2H2C, GTF2H2C_2, GTF2IRD1, GUCY1B1, GUSB, H1-0, H1-2, H3-3A, H3-5, HACE1, HAUS2, HAX1, HBE1, HBG1, HBG2, HCFC1, HDAC4, HEATR5A,
HEATR6, HECA, HERC4, HEXIM1, HEY2, HHEX, HIF1A, HIPK2, HIRA, HLTF, HMBOX1, HMG20A, HMGB2, HMGN1, HNRNPA2B1, HNRNPDL, HNRNPK, HNRNPL, HNRNPM, HNRNPR, HNRNPU, HOMER1, HOXD4, HS3ST5, HSP90AA1,
HSP90AA4P, HSP90AB1, HSP90AB3P, HSPA1A, HSPA1B, HSPA4, HSPA4L, HSPA8, HSPA9, HSPB1, HSPD1, HSPE1, HSPH1, HUWE1, IARS1, ID3, IER5, IFRD1, IFT70A, IFT70B, IL17RC, IL34, ILF2, IMMT, IMPACT,
INO80, INO80C, INPP5F, INTS2, IP6K2, IPO9, IRF2BPL, IRF4, IRF9, ITGB3BP, ITSN1, IVNS1ABP, JADE1, JAG1, JMJD6, JMY, JUN, JUND, KANSL1, KAT2B, KATNIP, KAZN, KCNB1, KCNH1, KCNQ1OT1,
KCNQ2, KCNS2, KCTD1, KCTD12, KCTD18, KDM3B, KDM5A, KDM5C, KDM5D, KDM6A, KDM8, KIAA0232, KIF13B, KIF1B, KIF2A, KIF5A, KIF5B, KIF5C, KITLG, KLF12, KLF3, KLF7, KLHL4, KMT2E, KMT5B,
KPNB1, KRT6A, KRT6B, KRT6C, LAMP3, LAP3, LAYN, LCP1, LDB2, LDLRAD3, LEPROTL1, LGALS9, LGALS9B, LGALS9C, LHFPL2, LIMA1, LIMS1, LIN28B, LIN9, LMAN2L, LMO2, LPAR1, LPAR4, LPAR6, LPCAT4,
LPGAT1, LPIN2, LRP6, LRRC4B, LRRC4C, LRRC8D, LRRK1, LRRTM2, LSM2, LTBP3, LYRM2, LZTFL1, MACF1, MACO1, MAGI3, MAGOH, MAK, MALAT1, MAN1A1, MAOA, MAP2, MAP2K7, MAP3K2, MAP3K7, MAPK1IP1L,
MAPRE2, MAPT, MARK1, MAT2A, MATR3, MBD5, MBD6, MBNL2, MBOAT1, MBOAT7, MBP, MCAM, MCM7, MCU, MED1, MED14, MED21, MED24, MEF2D, MEG3, MEG8, MEGF9, MEST, METTL1, METTL16,
METTL25, MFAP3L, MICALL1, MICU1, MID1IP1, MIGA1, MIPOL1, MIR100HG, MIR22HG, MKRN1, MKRN4P, MLF2, MMGT1, MMP16, MNDA, MNS1, MOB3B, MOBP, MORC4, MORF4L2, MPDZ, MPG, MPLKIP, MPP2, MPPED2,
MPZL3, MRFAP1, MRFAP1L1, MRPL16, MRPS15, MRPS28, MRPS6, MSI2, MSMO1, MTAP, MTBP, MTCH1, MTCL2, MTDH, MTHFD2, MTHFR, MVB12B, MXD1, MYBBP1A, MYCT1, MYT1L, NAA16, NAA50, NAP1L1, NAT8,
NAT8B, NAV2, NBEAL1, NBR1, NCAM1, NCBP2, NCBP2L, NCDN, NCEH1, NCOA2, NCOR1, NCOR2, NDEL1, NDFIP2, NDRG1, NEAT1, NEBL, NECAB1, NECAP2, NEDD4, NEDD4L, NEK2, NELL2, NETO2, NFAT5,
NFIA, NFIC, NFKBID, NFYA, NGRN, NHLRC1, NHLRC3, NHSL2, NIPAL3, NKD1, NKX2-2, NMRK2, NMT2, NNAT, NOCT, NOL4, NOL7, NPAS2, NPC1, NPM1, NR2C1, NR2C2, NR2E1, NR3C1, NRF1,
NRXN3, NSMCE1, NSMF, NSUN6, NTMT1, NTRK2, NTRK3, NUB1, NUCB1, NUCB2, NUCKS1, NUCLEOLIN, NUDC, NUDT15, NUMB, NUP58, NUP98, OCIAD2, ODF2L, OGA, OGT, OLIG2, OPA1, OPA3, OPALIN,
ORC4, ORMDL3, OSBPL6, OTUD5, OTUD7A, P4HA1, P4HA2, PACS2, PAFAH1B1, PAIP2B, PALLD, PANK2, PAPOLA, PAQR3, PARD3, PARM1, PARP11, PARP3, PAX6, PBX1, PBX4, PCBP1, PCDH7, PCDHGA1, PCDHGA10,
PCDHGA11, PCDHGA12, PCDHGA2, PCDHGA3, PCDHGA4, PCDHGA5, PCDHGA6, PCDHGA7, PCDHGA8, PCDHGA9, PCDHGB1, PCDHGB2, PCDHGB4, PCDHGB5, PCDHGB6, PCDHGB7, PCDHGB8P, PCDHGC3, PCDHGC4, PCDHGC5, PCGF1, PCGF5, PCM1, PDE10A, PDE4B,
PDE4DIP, PDE7B, PDE8A, PDLIM3, PDLIM5, PDP1, PDRG1, PDS5B, PDZD11, PEAK1, PEF1, PEG3, PELI1, PEX1, PEX12, PEX19, PFKP, PGAP1, PGM3, PHF12, PHF3, PHLDA1, PHYHIPL, PI4K2B, PIAS1,
PIBF1, PIGA, PIGO, PIGT, PIK3IP1, PIP4K2A, PIP4P2, PIR, PITPNB, PJA1, PKNOX1, PLAA, PLCB1, PLCXD1, PLEKHA5, PLEKHH1, PLEKHM3, PLIN2, PLLP, PLOD1, PLPPR5, PLSCR4, PLXDC2, PLXNC1, PMM2,
PNISR, PNMA1, PNN, PNRC1, POLR1F, POLR3F, POPDC3, POR, POT1, POU2F1, POU3F2, PPID, PPIL4, PPM1A, PPM1B, PPP1R11, PPP1R12B, PPP1R15A, PPP1R1B, PPP1R8, PPP1R9A, PPP2R1A, PPP4R3B, PPP6R1, PRADC1,
PRDM2, PRDM5, PREPL, PREX2, PRICKLE1, PRKAB2, PRKACB, PRKAG2, PRKCE, PRKCI, PRKD3, PRKX, PRKY, PROX1, PRPF18, PRPF38B, PRPF39, PRPF40A, PRPF6, PRR12, PRRC2B, PRRC2C, PRRX1, PRUNE2, PSEN1,
PSIP1, PSMA1, PSMB7, PSMC1, PSMC2, PSMC6, PSMD10, PSMD11, PSMD6, PSMD7, PSMF1, PSPC1, PSPH, PTAR1, PTBP1, PTEN, PTGES3, PTGR2, PTP4A1, PTPN5, PTPRD, PTPRO, PUM1, PUM2, PUS10,
PVT1, PWWP2A, PWWP3B, PYHIN1, PYROXD1, QDPR, QKI, R3HDM1, R3HDM4, RAB11FIP2, RAB39A, RAB39B, RAB43, RAB4A, RAB5A, RAB6B, RAB7B, RABGAP1L, RABGGTB, RAC1, RAD23A, RAD23B, RAD51C, RAD54B, RAI1,
RALGAPA1, RALGAPB, RAP1A, RAPGEF6, RARB, RASGEF1A, RASGEF1B, RASGRP1, RASGRP3, RASSF8, RB1CC1, RBBP6, RBIS, RBM25, RBM26, RBM39, RBM42, RBM5, RBM6, RBMS3, RBSN, RC3H2, RCBTB2, RCC2, RCE1,
RDH12, RDX, REEP2, RELCH, RELN, REV3L, RFC3, RFESD, RFNG, RFX2, RFX4, RGS12, RGS20, RGS7BP, RHBDD2, RHOBTB3, RICTOR, RIF1, RIMKLB, RIOK2, RMC1, RNF10, RNF113A, RNF122, RNF144A,
RNF150, RNF167, RNF220, RNF6, ROCK1, RORA, RORB, RPAP3, RPRD2, RPS6KB2, RREB1, RRN3, RRN3P2, RSL1D1, RSRC2, RSRP1, RUBCN, RWDD3, RYR2, RYR3, S1PR1, SALL1, SAMD5, SAMD8, SARNP,
SARS2, SASH1, SAT1, SBDS, SCAF11, SCAF8, SCAI, SCAMP3, SCAMP4, SCARB1, SCD, SCG2, SCPEP1, SCRN3, SCUBE3, SDC2, SDCCAG8, SDHC, SDR39U1, SEC63, SECISBP2, SECISBP2L, SEMA6A, SENP7, SEPTIN11,
SEPTIN4, SEPTIN7, SERPINB1, SERPINH1, SESN2, SESN3, SETD1A, SETD5, SF1, SF3A3, SFMBT2, SFPQ, SFR1, SGCE, SGIP1, SGSM1, SH2D5, SH3BP4, SH3KBP1, SHB, SHISA9, SHQ1, SIK3, SIKE1, SIMC1,
SLC12A9, SLC14A1, SLC16A1, SLC16A6, SLC16A9, SLC19A2, SLC1A3, SLC1A4, SLC20A1, SLC25A3, SLC25A32, SLC25A33, SLC25A38, SLC25A42, SLC25A51, SLC25A52, SLC29A3, SLC2A13, SLC30A1, SLC35C1, SLC35D1, SLC35E2A, SLC35E2B, SLC35F1, SLC38A1,
SLC40A1, SLC43A2, SLC4A4, SLC5A3, SLC68A1, SLC6A6, SLC6A8, SLC7A1, SLC7A11, SLC7A14, SLC7A5, SLC8A3, SLCO1C1, SLCO2B1, SLIT3, SLK, SLMAP, SLU7, SMAP2, SMC1A, SMC6, SMCO3, SMG1, SMG6, SMG7,
SMIM10L1, SMN1, SMN2, SMPDL3B, SNHG5, SNRNP200, SNRNP48, SNRPD3, SNRPN, SNURF, SNX13, SNX3, SNX30, SNX6, SOAT1, SON, SORBS1, SORCS1, SORCS2, SOS1, SOX10, SOX2, SOX21, SOX9, SPART,
SPATA1, SPATA31F1, SPATA31F2P, SPECC1, SPHK2, SPIN1, SPOPL, SPPL2A, SPRED1, SPRING1, SPTBN1, SPTBN4, SQSTM1, SRCAP, SREK1, SRSF1, SRSF10, SRSF11, SRSF6, SRXN1, SSBP3, SSR3, ST13, ST13P4, ST13P5,
ST18, ST8SIA2, ST8SIA3, STAG2, STAM, STAM2, STAMBP, STAT6, STIM2, STIP1, STK17B, STK3, STK4, STMN4, STOX1, STOX2, STRADA, STRBP, STT3A, STXBP1, SUCO, SUPT16H, SUPT20H, SUSD5, SWT1,
SYNCRIP, SYNGR3, SYNPO2, SYT4, SYT6, SYVN1, TAB2, TACC1, TAF1, TAF10, TAF1B, TAF1L, TAF7, TANC2, TAOK3, TARDBP, TBC1D20, TBC1D23, TBL1X, TBL1Y, TCAF1, TCEA1, TCERG1, TCP1, TECR,
TENM2, TENM3, TENT5A, TET1, TEX9, TFPT, TGFA, THBS3, THEM4, THOC2, THRAP3, THSD7A, TIFA, TIGAR, TJP2, TLE5, TLK2, TLL2, TM4SF1, TMCC3, TMED10, TMED5, TMED8, TMEFF2, TMEM100,
TMEM106B, TMEM125, TMEM127, TMEM161B, TMEM167A, TMEM17, TMEM278, TMEM33, TMEM35B, TMEM38A, TMEM41B, TMEM87B, TMOD1, TMX1, TMX3, TMX4, TNC, TNFRSF19, TNFSF9, TNIK, TNKS, TNPO3, TNRC18, TNRC6A, TNRC6B,
TOM1L1, TOMM40, TOP2B, TOR1B, TP53, TPM1, TPM3, TPP2, TPR, TPRKB, TRAF6, TRAK1, TRAK2, TRAPPC13, TRAPPC5, TRDMT1, TRIB3, TRIM17, TRIM24, TRIM59, TRIM65, TRIP11, TRIP12, TRIP4, TRMT13,
TRMT9B, TRUB2, TSC1, TSC22D1, TSPAN15, TSPAN31, TSPYL2, TTC14, TTC3, TTC7B, TTLL11, TUT1, TXNRD1, TYW2, TYW5, UBALD1, UBAP2L, UBB, UBC, UBE2B, UBE2D1, UBE2D3, UBE2H, UBE2N, UBE2NL,
UBE3A, UBE4A, UBFD1, UBQLN1, UBQLN4, UBR2, UBTF, UBXN2A, UBXN4, UCHL1, UCK1, UFD1, UGT8, UMPS, UNC13A, UNC13C, UNC5B, UNK, UNKL, URM1, USP14, USP32, USP33, USP34, USP40,
USP47, USP6, USP7, USP9X, USP9Y, USPL1, UTP11, UTRN, UTY, VAMP2, VAV3, VCAN, VGF, VIPAS39, VLDLR, VMA21, VPS13B, VPS33A, VPS50, VPS72, VWA1, WAC, WASHC4, WDR33, WDR36,
WDR37, WDR48, WIPF1, WIPI1, WNK1, WNT8B, WTAP, WWTR1, XAF1, XIAP, XKR6, XKR8, XPNPEP3, XPO1, XPO4, XPO7, XPR1, XRN2, YARS1, YLPM1, YPEL2, YTHDC2, YWHAB, YWHAG, YWHAZ,
ZBED3, ZBTB14, ZBTB20, ZBTB38, ZC3H14, ZC3H15, ZCCHC12, ZCCHC18, ZCCHC7, ZDHHC14, ZDHHC3, ZEB2, ZER1, ZFAND2A, ZFAND3, ZFAND5, ZFHX3, ZFP36L1, ZFP36L2, ZFP90, ZFR, ZFX, ZFYVE1, ZKSCAN8, ZMYM3,
ZMYM6, ZMYND11, ZNF136, ZNF143, ZNF148, ZNF207, ZNF217, ZNF24, ZNF266, ZNF333, ZNF346, ZNF354B, ZNF385B, ZNF394, ZNF397, ZNF414, ZNF444, ZNF445, ZNF446, ZNF507, ZNF518A, ZNF561, ZNF562, ZNF580, ZNF638,
ZNF644, ZNF664, ZNF670, ZNF706, ZNF784, ZNF827, ZNF846, ZNF878, ZWINT
